ethynodiol
Homo sapiens, Harmonizome dataset LINCS L1000 CMAP Chemical Perturbation Consensus Signatures

Set type: small molecule perturbation
Association: gene-small molecule associations by differential expression of gene following small molecule perturbation
Measurement: gene expression by L1000 assay

Increased expression (3):
CASP10, SIK1, CEBPD

Decreased expression (3):
- AURKB (aurora kinase B)
- HMG20B (high mobility group 20B)
- PUF60 (poly(U) binding splicing factor 60)
